# Canagliflozin (hemihydrate)_H4

Organism: Homo sapiens
Source: Harmonizome dataset Tahoe Therapeutics Tahoe 100M Perturbation Atlas
Set type: drug perturbation
Association: gene-drug perturbation associations by differential expression of gene following drug perturbation
Measurement: gene expression by RNA-seq

Canagliflozin (hemihydrate) perturbation in H4 cell line (Tahoe Therapeutics)

Increased expression (100):
- CXCL8 (C-X-C motif chemokine ligand 8)
- HSP90AB1 (heat shock protein 90 alpha family class B member 1)
- STC1 (stanniocalcin 1)
- DGKD (diacylglycerol kinase delta)
- AKAP12 (A-kinase anchoring protein 12)
- NAMPT (nicotinamide phosphoribosyltransferase)
- MKI67 (marker of proliferation Ki-67)
- PABPC1 (poly(A) binding protein cytoplasmic 1)
- RTN4 (reticulon 4)
- TXNRD1 (thioredoxin reductase 1)
- P4HA1 (prolyl 4-hydroxylase subunit alpha 1)
- SBF2 (SET binding factor 2)
- PRRC2C (proline rich coiled-coil 2C)
- TOP2A (DNA topoisomerase II alpha)
- INHBA (inhibin subunit beta A)
- ATP13A3 (ATPase 13A3)
- ANKRD17 (ankyrin repeat domain 17)
- GOLGA4 (golgin A4)
- VMP1 (vacuole membrane protein 1)
- NUCKS1 (nuclear casein kinase and cyclin dependent kinase substrate 1)
- MSN (moesin)
- MDM2 (MDM2 proto-oncogene)
- SMAD3 (SMAD family member 3)
- CHD1 (chromodomain helicase DNA binding protein 1)
- IGF2BP3 (insulin like growth factor 2 mRNA binding protein 3)
- NPC1 (NPC intracellular cholesterol transporter 1)
- WDR26 (WD repeat domain 26)
- AVL9 (AVL9 cell migration associated)
- OGA (O-GlcNAcase)
- CENPF (centromere protein F)
- TXNIP (thioredoxin interacting protein)
- ACBD3 (acyl-CoA binding domain containing 3)
- COG5 (component of oligomeric golgi complex 5)
- MAP1B (microtubule associated protein 1B)
- ANKRD28 (ankyrin repeat domain 28)
- RARS1 (arginyl-tRNA synthetase 1)
- GAPDH (glyceraldehyde-3-phosphate dehydrogenase)
- HSPA9 (heat shock protein family A (Hsp70) member 9)
- CLTC (clathrin heavy chain)
- MAP4K4 (mitogen-activated protein kinase kinase kinase kinase 4)
- HIF1A (hypoxia inducible factor 1 subunit alpha)
- GPR107 (G protein-coupled receptor 107)
- GOLGA2 (golgin A2)
- AKAP9 (A-kinase anchoring protein 9)
- EEF2 (eukaryotic translation elongation factor 2)
- PTPN12 (protein tyrosine phosphatase non-receptor type 12)
- NDRG1 (N-myc downstream regulated 1)
- EIF2AK1 (eukaryotic translation initiation factor 2 alpha kinase 1)
- VIM (vimentin)
- SPRED2 (sprouty related EVH1 domain containing 2)
- ZNF148 (zinc finger protein 148)
- TAF1D (TATA-box binding protein associated factor, RNA polymerase I subunit D)
- SCFD2 (sec1 family domain containing 2)
- ANLN (anillin, actin binding protein)
- GIGYF2 (GRB10 interacting GYF protein 2)
- TPM4 (tropomyosin 4)
- FTH1 (ferritin heavy chain 1)
- CALR (calreticulin)
- UBR2 (ubiquitin protein ligase E3 component n-recognin 2)
- CANX (calnexin)
- TNNC1 (troponin C1, slow skeletal and cardiac type)
- PRKRIP1 (PRKR interacting protein 1)
- EIF1 (eukaryotic translation initiation factor 1)
- ABCA1 (ATP binding cassette subfamily A member 1)
- COPB1 (coat protein complex I subunit beta 1)
- RBM39 (RNA binding motif protein 39)
- SKIC3 (SKI3 subunit of superkiller complex)
- TM9SF3 (transmembrane 9 superfamily member 3)
- HSPD1 (heat shock protein family D (Hsp60) member 1)
- ANXA5 (annexin A5)
- SUCO (SUN domain containing ossification factor)
- CALM2 (calmodulin 2)
- SLC7A11 (solute carrier family 7 member 11)
- SUPT5H (SPT5 homolog, DSIF elongation factor subunit)
- DLG1 (discs large MAGUK scaffold protein 1)
- DDIT4 (DNA damage inducible transcript 4)
- TNFRSF10B (TNF receptor superfamily member 10b)
- NFE2L1 (NFE2 like bZIP transcription factor 1)
- CKAP5 (cytoskeleton associated protein 5)
- SETD5 (SET domain containing 5)
- GARS1 (glycyl-tRNA synthetase 1)
- HUWE1 (HECT, UBA and WWE domain containing E3 ubiquitin protein ligase 1)
- TMEM39A (transmembrane protein 39A)
- MAP2K1 (mitogen-activated protein kinase kinase 1)
- USP36 (ubiquitin specific peptidase 36)
- ERRFI1 (ERBB receptor feedback inhibitor 1)
- YTHDC1 (YTH N6-methyladenosine RNA binding protein C1)
- NPM1 (nucleophosmin 1)
- MORF4L2 (mortality factor 4 like 2)
- CDC27 (cell division cycle 27)
- ITGAV (integrin subunit alpha V)
- TPX2 (TPX2 microtubule nucleation factor)
- RICTOR (RPTOR independent companion of MTOR complex 2)
- SEC23A (SEC23 homolog A, COPII component)
- TAX1BP1 (Tax1 binding protein 1)
- ARL6IP1 (ARL6 interacting reticulophagy regulator 1)
- ANKIB1 (ankyrin repeat and IBR domain containing 1)
- CSNK1E (casein kinase 1 epsilon)
- RNF216 (ring finger protein 216)
- NIPBL (NIPBL cohesin loading factor)

Decreased expression (100):
IGFBP3, NALF1, ASPH, ZC3HAV1, COL6A3, GRB10, FN1, PDE4D, SDK1, HILPDA, TMSB10, GBE1, DTNA, SEMA5A, KCNMA1, ZSWIM6, HLA-B, IGFBP5, SEMA3A, TIMP3, NLGN1, PLOD2, INTS6, AGAP1, NAALADL2,
TGFBI, NRXN3, IQCJ-SCHIP1, TRIO, HYCC1, NAV1, MT2A, IFIT2, ZNF804A, BACE2, RBMS3, RPL35A, RIGI, ITGB3BP, COL5A1, HNRNPA2B1, DGKI, OXR1, IMMP2L, ENO2, KCTD16, SOX5, EGFR, DST, FBXL7,
KCNQ5, AUTS2, VCL, POTEF, IGF2, FBXO11, CDK14, PDLIM5, PTGS2, BRIP1, DHRSX, WSB1, PRSS23, HS6ST3, ZFYVE28, PRELID2, IFIT3, STXBP1, TPT1, DENND1A, TMEM132B, CALD1, TNS3, MMP12, ERO1A,
PIAS2, GNB1, RUNX1, RPS6, PRH1, CLMP, PTPRD, HIP1, ATXN1, PRKCA, HLCS, GLRX, CCND1, FGF13, CLIC4, PRR16, LOX, DPYD, PSD3, HLA-A, POFUT4, SHISA5, ARHGAP22, CCDC88A, PLCB1
